Set: LJP009 HA1E 24H-dasatinib-3.33
Species: Homo sapiens
Database: Enrichr library LINCS L1000 Chem Pert
Set type: genes differentially expressed after treatment with a drug or compound
Resource: https://clue.io/

Up-regulated or higher (57):
ABCC3, ATP2A2, PPL, BST2, NPTX2, TUSC3, HOXA5, ETV1, ANXA4, CBX6, CES1, BEX3, LAMA3, BTBD3, CLU, PSMB8, FBLN1, CD36, AKR1C1, NID1, RPS4Y1, PLAAT3, MMD, DDX3Y, CEBPD,
SLC12A7, SELENOP, ADGRG2, DPP4, SEPTIN10, CASP1, AKR1C3, SFN, C1R, TFAP2A, PHYH, P4HTM, LIMCH1, SLC2A10, HNMT, TMT1A, KYNU, PEG3, CAMKK2, TXNIP, AKR7A2, C2CD5, IMPA2, AKR1C2, GAS1,
TOB1, RARRES1, CDKN2C, DCLK1, CAMK2N1, WDTC1, CXADR

Down-regulated or lower (61):
ALCAM, AZGP1, BHLHE40, BNIP3, BZW2, CAV1, CD24, CD59, CDC42EP3, CFLAR, CNN3, CST1, DNAJB1, EPHB2, FABP7, FERMT2, FOSL1, GGH, HAPLN1, HMGCS1, HMGCS2, IER3, IGFBP3, IGHD, IGHM,
INHBA, JCHAIN, JMJD6, KRT6A, MMP12, MOK, MSMO1, MYB, NEDD9, NRG1, OXSR1, PAICS, PFKFB3, PGAM1, PRKAG2, PRSS23, PYCR1, RASA1, RCAN1, RGS4, SERPINE1, SLC2A1, SLC39A14, SLC7A5, SMAD7,
STK17A, TAF1D, TCN1, TFAP2B, TGFBI, THBS1, TIMP3, TPM1, TPM4, TRIM2, VEGFA
